Set: Sex Bias Autoimmune Androgen GSE79014 1
Species: Mus musculus
Database: Enrichr library RNAseq Automatic GEO Signatures Mouse
Study: GSE79014
Set type: genes differentially expressed between conditions of a GEO RNA-seq study

Up-regulated or higher (250):
Dnase1l2, Xlr3b, Pus7, H1f5, Hbb-bt, H2ac6, Tmem108, Gm13167, Igkv16-104, Ltf, H2ac11, Rpl5-ps1, Speer1g, Ephb6, Ly6m, Gm17786, S100a9, Zfp747l1, Efemp1, Foxp3, Trbc1, Igkv4-61, Klk8, Atad2, H2ac20,
Igkv4-71, Adamdec1, Inpp1, Fndc1, Gm9385, Shc4, Gm10263, H4c1, Gm6136, Gins1, Nlrc3, Cript, Dhfr, H2af-ps2, C1s1, Znrf3, Lig4, Zfp160, Gm16477, Arpp21, Mns1, Tmem107, Far2, Zfp968-ps, Thy1,
Ccdc40, Ighv1-80, Ramp1, Gm12482, Eif2s3y, Ckap2l, Nos3, Gm10051, Igkv3-4, Fbxo32, Akr1c13, Txk, Col1a2, Igkv6-14, Ca3, Snrpe, Ogn, H4c4, Sh2d1a, AC245272.1, Zfp54, Prnd, Nsg2, Mcts1, Cd8b1,
Kdm5d, Gm10284, 2700099C18Rik, Ccne2, Mfap5, Camp, Ighe, Ighv1-14, Pcolce, Camk4, Igkv4-68, Zfp595, Gm525, Dtymk, S100a8, Gpr83, Ptcra, Rab4a, Zfp28, Tspan6, Hba-a1, Tesc, Rps27a-ps2, H2bc11, Sult2b1,
Trbv13-1, Zfp87, Mrps6, Igkv6-15, Icos, Bgn, Polr3k, Ccn1, Gm4459, Col1a1, Rpl21-ps11, Pard6g, Endou, Entpd2, Zfp189, Ntrk3, Gm4017, Itch, Sh3yl1, Zfp82, Elovl7, Il33, Lrr1, Psg27, Dnah14,
Tacc2, Ighv1-4, Igkv4-57, Zfp971, Gm7299, Hp, Rapgef3, Rps8-ps1, Gzma, Plac9, H2bc12, Cnot6l, Atp6v0e2, Trbc2, Ctla2b, Unc93a, Gm4149, Gm14295, Dcn, Gm10163, RP23-145I16.3, Lef1, Thumpd2, Igsf23, Igkv3-5,
Fxn, Capn3, H3c1, Irgm2, Igkv3-11, Tyw3, Nt5dc2, Zfp960, Glrx2, Zfp783, Spc24, Hes1, Gm9625, Ccl11, Ugt1a6a, Ssbp1, Cenpf, Mrpl47, Col3a1, Col6a2, Mtfmt, Ddx3y, Cd34, Rpl7-ps7, Igkv8-21,
Ldhb, Trbv12-2, Tgtp2, Eln, Ecm2, Snrpb2, Cirsr, Cxadr, Stmn1, Serping1, Cd3d, H2ac8, Plcxd2, H2bc6, Zfp719, Kcnh6, Lcn2, 2810021J22Rik, Rpl13-ps6, Gm5879, Igfbp4, Cdc7, Mfap4, Cfap418, Fbln1,
C1ra, Rpp40, Prc1, H2bc8, Ly6g, Rbm44, Igkv4-62, H1f3, Gm15452, Akr1c18, Gm10232, H2ac10, Igkv19-93, Ttll4, Hba-a2, GM20388, H2bc18, Plxdc2, Gm11914, Adamts2, Hmgn2-ps, Pdss1, H2bc15, Hbb-bs, Ighv1-12,
Cd248, Cdc26, Pin4-ps, Sgo2a, G0s2, Igkv6-32, Prkcq, Uty, Slamf1, Mastl, Serpinb2, Magoh, Zfp51, Sparc, Vps26b, Smoc2, Rag1, Igkv4-63, Pgk1-rs7, Igkv4-55, Gemin4, H2bc14, 9430015G10Rik, Ndc1, Ccl21d

Down-regulated or lower (249):
9130008F23Rik, Abcd1, AC168977.1, Acads, Aco1, Acta1, Adam11, Adap2, Adm, Adora2a, Ahnak2, Ankrd33b, Anxa11, Apobec2, Arel1, Armc5, Ass1, Atf3, Atp6-ps, Axl, B430305J03Rik, Bbc3, Bcam, Bcl9, Bhlhe40,
C2cd2l, C5ar1, Capn1, CCL21C, Ccl21f, Ccl27b, Ccr6, Cd209f, Cdk13, Chpf, Ciart, Cirbp, Cited2, Clip2, Crtc2, Csrnp1, Ctdsp2-ps, Cx3cl1, Cyb561a3, Dab2, Dact3, Dglucy, Dll1, Dnajc22, Dtx3,
Dusp1, Dusp14, Dusp8, Dyrk2, Dyrk3, Ecel1, Efnb2, Egr4, Epop, Erdr1x, Fam43a, Fbrsl1, Fbxo2, Fos, Fosl1, Foxh1, Fscn1, Gaa, Gga1, Gm10240, Gm10638, Gm10642, Gm11545, Gm12350, Gm13370,
Gm14137, Gm14760, Gm15429, Gm15725, Gm17228, Gm26558, GM42742, Gm43218, Gm4919, Gm5560, Gm6741, Gm7887, Gm7964, Gm9755, Gm9845, Gm9847, Gm9887, Gm9964, Gna12, Gpm6b, Gpr3, H2bc23, Hdac5, Hes5, Ifit2,
Ighv1-19, Ighv1-49, Ighv1-5, Ighv1-52, Ighv3-1, Ighv9-1, Il12a, Il3ra, Il9r, Impdh2-ps, Inppl1, Irf2bp2, Jun, Jund, Kdm5c, Kdm6a, Khsrp, Klf2, Klf5, Klf6, Klf9, Klhl41, Lif, Lrch4, Lrrc49,
Ltbp1, Lypla2, Mafk, Map7d1, Mapkapk2, Marcksl1, Mark2, Marveld1, Mblac2, Meak7, Miga2, Mknk1, Mmp25, Mrc2, Mreg, Msl3l2, Mtcl2, Mtmr14, Myo5b, Myzap, Nacc2, Neurl1a, Nfkb2, Nfkbiz, Nlrx1,
Noxred1, Nptx2, Nr2f6, Nrxn1, Oaz3, Olfml2a, Oosp1, Oprd1, Otud1, P3h1, Pagr1b, Pcbp4, Pex6, Phf1, Pias3, Pim3, Plekhn1, Plk2, Plk3, Plxnd1, Pou2af2, Ppp1r15a, Prex1, Prpf40b, Prrc1,
Psenen-ps, Ptger1, Ptger4, Pxn, Rap1gap2, Rara, Rasl10a, Rbm38, Relt, Rhbdf1, Rhob, Ring1, Rnd3, Zfp36, Rnf186, RP23-74O12.8, Rps12, Rps26-ps1, Rusc1, Sbno2, Scn4b, Scube3, Selenbp1, Sema3f, Sesn2,
Sf3a2, Sgk1, Sh3bp4, Sh3rf1, Siah2, Slc29a2, Slc2a6, Slc35e4, Slc41a1, Slc4a8, Slc52a2, Slc6a3, Slc7a3, Slc7a7, Slc9a1, Smad7, Smurf1, Snai1, Snx11, Socs3, Sowahc, Spon1, Sptb, Srebf2, St14,
Stac2, Susd2, Tagap, Tfeb, Tgif2-ps2, Tmem132c, Tmem150c, Tmem158, Tnf, Tnfaip3, Tnfrsf8, Trim8, Triobp, Ttc7, Ttyh3, Vasn, Vasp, Was, Wnt10a, Zbtb7a, Zfc3h1, Zfp362, Zfp622, Zxda
